Organism: Homo sapiens
Source: Harmonizome dataset LINCS L1000 CMAP Chemical Perturbation Consensus Signatures
Set type: small molecule perturbation
Association: gene-small molecule associations by differential expression of gene following small molecule perturbation
Measurement: gene expression by L1000 assay

Increased expression (275):
NME1, KCNE4, ARMC9, SNRPF, TCP10L, ANXA2, MMP27, GDF15, TMEM50A, RORA, ASMTL, RUNDC3B, CNGB3, POLR1D, ULBP1, FAM76A, PLA2G4C, VPS11, POM121L2, HLA-A, CCDC30, NEU1, ARPC1A, P4HB, PYCR1,
S100A14, OGG1, FMO2, ACAT1, CDKN2A, FAM110B, MRPL12, MDH2, SLC22A2, GYPC, PAX8, SYBU, PLAAT2, C2CD2, CNPPD1, CDKN1A, SIGLEC15, POLR2J, PROCR, CYSLTR2, PARD3, FZD4, ST6GALNAC2, PYCARD, SIRT7,
DDOST, AK5, RAPGEF4, SLC45A2, KLHL29, PPFIBP1, IFNA10, SH2D3C, ALDOA, TESMIN, SP100, HSD17B12, HMGB1, RALGPS2, FAR2, ZBTB44, HSPA9, UCHL3, GPER1, C1orf105, ABI3BP, RSAD2, ARMCX1, ATP6V1C1, ZNHIT1,
BCL11A, RELN, RUVBL2, EGLN3, FAU, LAMP5, GATA2, PACC1, GRM6, IFITM3, SAP18, EMID1, GPR18, TSPO2, ANXA2P2, SDC1, EIF3H, ABCB1, MTF2, SLC35F6, CTDSPL, NUTF2, TRPC3, IFNB1, AP3B2,
ZCWPW1, SCGB1D1, FLRT3, MYH3, INCENP, LOC100130331, DUS1L, KLHL21, APAF1, ATF6B, CDK6, CCDC198, IFI6, BUD31, GPR4, ENOX1, SCN10A, CD37, OLA1, ITPR2, RNF115, MRPL44, CSNK2A2, HINFP, AMPD3,
BIN2, POLR2L, ZNF385D, HBS1L, FOS, CHD2, PCYT2, EMCN, RBBP5, PELO, S100A11, EIF4A3, BRD2, NPM1, TAF1D, TBC1D29P, TARS1, KIT, CCNB1IP1, CASQ2, MAN1A1, H2AX, SPIB, LYN, HS1BP3,
EMX2, DCAF4, RASGRP3, IFITM2, NRIP3, HMOX1, MYB, PGF, OR7C1, SSR3, OAS1, TMEM212, LGALS1, GATA3, AGMAT, UNC5C, KLHL28, CD7, GNAS, EXPH5, LGALS3, UBE2S, MICA, SERPINA3, CNTFR,
PPP1CA, RGS5, CARS2, RSRC1, CDK7, PGAP4, MACROH2A1, HEY1, SP4, LINC00339, KLF4, CFAP70, RABL3, AP2S1, COX8A, TRPC6, PLK2, FRY, EGOT, LINC00588, CD33, XAF1, ASPSCR1, EPOR, PLXDC1,
ZMAT5, ECSIT, FLT1, KLK8, RNLS, EIF5A, GLB1L, ITGA4, PTEN, MRPS16, PLA2G3, RETREG2, LRP2, IGBP1, PLIN2, WDR70, SCIN, CPNE1, CCDC7, SLC17A3, CDK5R2, S100A10, ATG10, LONRF3, NDUFS8,
TNRC6B, PLOD3, IFNA4, SDCBP, BANK1, PRPH, TUBB6, GLA, ABCB6, PEG10, CCR8, ENTREP1, GTF3A, LOC202181, DNAH7, MYOC, GPS1, SLC6A12, MARK4, COX6A1, PPP1R15A, ARHGEF10, SPDEF, CERS4, SLC25A6,
HRK, ZIC4, CUBN, ASCL3, DNAJB2, ASIC1, BIRC7, VDAC2, KCNS3, JAM3, PSMB4, MED4, AZGP1, YJU2, ZNF257, LILRA4, F7, IFIT2, HNRNPL, RACK1, FAIM2, CDH6, LGALS13, MYH15, CA2

Decreased expression (311):
TNFAIP1, RPS23, RPS18, RPLP0, ELK4, CRTC1, RPL23A, RPL41, FEZ2, FAM20B, PSMD7, LMO1, CCDC134, RPL7A, MBTPS1, PLXNA3, PCDHA9, CEP63, MTHFSD, NEMF, MSL3, TDP1, DIO3, PLCB2, CHST3,
LPAR2, PRKD3, CPA1, CLPS, YIF1B, CELP, METTL13, AGGF1, DST, MMP2, PAFAH1B1, KLHL20, OR1G1, UPK1B, PAPPA, TREML2, DNASE1, NAT2, RPL31, FASTK, CLCC1, C6orf47, STX2, LIG3, ACACB,
GPD1, ATAD2B, PCDHA5, POGK, NIN, MAN1A2, MRTFB, SMAD6, PTH, MTNAP1, CEP55, RTCB, SLC25A24, SHANK1, WDHD1, SLC10A3, GOSR1, RPL39, BUB1B, RPS15A, NHERF2, APOA4, MDFIC, DTX3, ANGEL1,
PRDM4, TRIM27, PNLIPRP1, ABCA6, TET3, CYP2C19, SLC25A21, MYO19, PAX6, RPLP1, HERC2P3, LCAT, B4GALT4, FCN3, RPS15, NKX2-1, DDX23, PSKH1, MPDZ, FAM149B1, VOPP1, CCL13, BACE2, CYB5R2, INSRR,
RPL6, MAP6D1, RPL30, PIP4K2B, KDELR3, CIDEC, AMH, IGFLR1, UTP14A, FAM168B, DLL3, CALML3, PAIP2B, CX3CL1, BEGAIN, ATAT1, CUZD1, INS, CNMD, FBP1, ENPP2, ASB1, SYNRG, FIRRM, MYO1D,
PBX1, UBE3B, NUP62CL, HADHA, MTMR1, SLC29A1, NDUFS2, ALOX15, PGAP1, BTN2A1, NF1, SMARCE1, TYRO3, RPS10, TESK1, RORC, LCOR, GLYR1, LANCL2, IL18BP, TCF25, PTPN21, RORB, COG4, ZC3H14,
TLR6, USP6NL, ZFP69B, SFT2D2, SLC9A5, TP63, ITSN1, CENPI, CLIC2, VPS54, TMEM156, DENND4B, GDPD2, PURG, DHODH, OR3A3, SLC5A2, GRHPR, CUL7, CLPX, TOR3A, GPR173, DPYSL3, HGFAC, FANCE,
PACS2, IGFBP4, ZNF839, CACNG4, CTF1, R3HDM2, STAG1, SSH1, MUS81, DHX16, MTTP, NAA60, SOX2, NOS2, B9D2, KRTAP5-9, PLIN1, RPL37A, SCMH1, BTN3A3, RAB21, MTR, MARCO, MPPED1, BEX3,
ITPKB, NPTXR, ZIC1, PAX9, PNLIPRP2, C17orf75, CCNT2, ARPC5L, ZNF236, GCC2, SCARA3, IL10, TUG1, SYT5, PCDHB13, CSTF2T, BRME1, MELTF, TRAPPC10, ABCC10, GALR2, PDIA2, CCT6B, NR1I3, PSME3IP1,
YLPM1, ICE2, ECEL1, PID1, NHLRC2, MYO5C, EPB41L4B, APBB1, RASAL2, CSPG5, NHLH1, SLC25A40, GATA4, PLTP, KIAA0586, PROZ, SEC63, PYGO1, PLEKHH3, ERBB2, CAMTA2, MACROH2A2, PLA2G1B, SLC6A7, TSC2,
TAF1A, FGF18, UPF1, NEUROD1, NOX5, SMARCC1, ZNF672, CTDSP2, DARS2, TBC1D22A, ATF7IP2, CAB39, ATAD5, PLA2G2E, DENND1B, GFPT2, SLC26A2, MLYCD, MED22, ELN, SENP3, REV1, TGOLN2, QKI, MYO7A,
EFNB3, FAM222B, DPEP1, MXRA8, ARHGAP11A, GCA, BMP8A, TPR, PRLH, RAPGEFL1, QTRT2, DOCK1, TMPRSS2, PHACTR2, UTP25, IGF2BP3, MEPE, RAB28, TCEA2, RRP15, RDH5, TGFB3, SLC25A28, GABRR2, C1QL1,
ETV1, BRSK2, GLI2, PRPS1, TBKBP1, PREB, THOC5, WNT10B, STRA6, PNLIP, WDR3

Set: BRD-K58025976
